# BB-50-CR51_1uM

Organism: Homo sapiens
Source: Harmonizome dataset NIBR DRUG-seq U2OS MoA Box Gene Expression Profiles
Set type: drug perturbation
Association: gene-drug perturbation associations by differential expression of gene following drug perturbation
Measurement: gene expression by RNA-seq

Dose=1uM, 1,7-dimethyl-3-(2-methyl-5-(5-(pyridin-2-yl)-1,2,4-oxadiazol-3-ylamino)phenyl)-1,6-naphthyridin-2(1H)-one, KIT (C-KIT) Inhibitors targeting KIT (Novartis, 44199929)

Increased expression (9):
RPLP1, MT2A, RPL7A, TIMP1, RPS27, CDC20, NAA20, RPL30, RPS15A

Decreased expression (2):
MANBAL, TPM1

Link: https://pubchem.ncbi.nlm.nih.gov/compound/44199929
